# Erythromycin-Ethylsuccinate

Organism: Homo sapiens
Source: Enrichr library LINCS L1000 Chem Pert Consensus Sigs
Set type: genes differentially expressed after treatment with a drug or compound
Resource: https://maayanlab.cloud/sigcom-lincs/#/Download

Up-regulated or higher (247):
RNF5, SMC1A, MEF2C, NR2F6, AFP, LTB, GZMB, CYB5R2, KIF22, PLP1, MKI67, SCGB2A2, FTO, CDH19, BCAT1, L1TD1, CCNA2, KIFC1, ACAA2, AZGP1, CD22, KRT15, BMX, TMBIM4, ZMYND8,
RAI2, NUDC, TMEM45A, SELENOP, GPM6B, SCGB1D2, SCD5, ALDH3B2, BLM, PBX3, ZC3H13, ISYNA1, PDE4B, HNRNPD, SKA1, CFD, SRSF1, ZFPM2, SERPINA5, CDCA3, FAM13A, MAGEA6, HMGN2, MT2A, GRAMD1C,
TUBB2A, KIF18A, GCDH, FUS, SCG3, EXO1, SRSF3, AZU1, NES, FABP7, FCGBP, NPTX2, SDF2L1, CDCA4, PRPF4, HMGB1, CDKN2C, FMO1, MT1E, MT1HL1, GBP2, CSRP2, ZNF586, GINS2, TF,
PAN2, PTGES3, MT1H, LYZ, CENPF, NOLC1, TYRP1, TXNL4A, RAB21, LGALS4, TRMT5, VPREB3, SERPINB5, PSMC3, PCK1, RNASEH2A, MAGEA3, RELN, CHN1, SCGB2A1, MYBL2, PLK1, CIAO3, ELANE, DARS2,
CXCL9, CDCA8, MAT2B, LRP4, TMT1A, NCAPG, ZNF232, KCTD12, ANO1, NSG1, RARRES2, SEPHS1, S100A8, NELL2, AK2, CHST4, SPC25, KCNK3, MRPS18B, MT1X, COL6A1, GRWD1, LIN28A, ARL6IP1, OLFM4,
TP53, CAV1, CLC, POU2AF1, PLAAT3, CD200, TCN1, OAZ1, AKR7A2, TLR4, GTSE1, USP10, NREP, OIP5, PBX1, HNRNPM, NFIB, NPTX1, KNOP1, HELLS, GPRC5B, CKS1B, TIMP4, CIRBP, U2AF1,
GATM, GRB14, CCNF, TCTN2, ORC1, CYP4B1, HSBP1, RNASE2, HNRNPAB, CXCL12, DAXX, MRPS16, MT1F, MAP2K6, NME1, UBE2C, NUBP1, XPO7, MIA, SNX7, SPINK1, AUTS2, MKNK2, TFF3, HSD17B2,
KYNU, INSR, MATN2, SLC12A2, AURKB, HLA-DQB1, CADPS2, NUP93, CD40, EMP2, G0S2, SMARCE1, HILPDA, KIF11, GBP1, PAX5, MAGEA1, PSMD11, ESR1, BLNK, MNDA, PEG10, PEX11A, PPP2R1B, CD8A,
TFF1, MYDGF, ALDOB, RAB4A, UBE2I, CHAF1A, HMGN5, HAL, NUP107, PTPRZ1, MAGEA12, S100B, PDGFD, FANCG, PUF60, RUVBL1, GSTA1, CDH1, CXCL6, BPHL, OPHN1, FABP1, CXCL11, PPOX, TPX2,
SRSF7, CCL8, SCUBE2, AMIGO2, PPARG, ESPL1, PRDX2, TBC1D9, MYBL1, SPAG5, RNH1, ELOVL2, BTG1, NRN1, ALOX5, ALB, BIRC5, ROBO1, ANK2, DAZAP2, CTTN, TUBB2B

Down-regulated or lower (245):
TCTA AOC1 RAB11FIP2 ACOT9 CTSD HMOX1 PLCB1 NPR3 MICAL2 KLHL24 BAMBI SLC22A3 VAMP4 MYOF ATP13A2 CD9 NSMF PNKP LAMA3 GNG10 TIMM9 BCL3 NOTCH3 ACBD3 DKK1
KRT6A NT5E EMX2 RUNX3 USP20 MS4A4A CTSZ WDR37 KRT16 MICAL1 PIK3C2A MUC5B PDE4DIP EFNB2 SMURF2 KLK2 TJP2 NRP1 CCNB1IP1 E2F2 F2R NPY VAT1 DDX3Y ALCAM
PHYH SNCA GRAMD4 CDK19 SLC1A4 HOPX BRD4 GUCY1B1 RPS6KA2 EIF1AY TUT7 RGS2 CTSB LRP10 SLC34A2 GSDME PKD2 ADCY7 SMAD6 CDKN1A ANXA4 OSMR GNAI1 HPGDS RC3H2
TNFAIP3 SLC25A14 TARP SMURF1 SPP1 CRYAB NBPF10 TPSB2 CFB MOAP1 CCDC92 TMEM158 SLC7A8 DAPK1 SH3BP4 ARID5B HLX AMACR STK26 RRAGD AKAP12 RELB HIP1 LTBP3 TBX2
DIPK1A KDM5D TMPRSS2 SPATA20 TCFL5 GAB2 GPNMB ETHE1 ADAM9 COL18A1 PLA1A PDGFC TPM2 LY96 TRIP6 TGM2 SPINK2 KCTD5 SFTPA2 SAT1 ADAMTS1 KRT6B HACD1 GADD45A TPSAB1
ARL6IP5 SLC30A5 CELF2 DNAJB9 RGS10 PLPP1 BAALC CAPG RGS1 GGT1 HERC6 TMEM100 PGGHG ALDH3A1 OPTN SBF1 ATP2B4 FGF13 HEXB ARHGEF3 MMP7 EMP1 C1QA BCAM RFK
C1QB LPIN1 BAG3 MYO6 FBN2 AHI1 MXRA7 LCN2 IL6R EPN2 HSPA2 CXCL2 FRMD4B RPS6KC1 TRPM4 HSD17B11 SPON2 ABCC4 PLD3 SIAH2 SRC MAP7 BMP7 PLTP ENO2
FHL1 AKR1B1 CDH6 SPOCK2 GEM NACC2 FOSB S100A11 ACTN1 GPX3 TPM4 MAOA IKZF1 IER5 RAMP1 TARBP1 IGFBP6 ENC1 CCN3 RIT1 JAG1 INHBA DNAJB2 MFHAS1 FOXD1
SMAD7 LGR5 MN1 NOTCH1 RPS4Y1 ERG XYLT1 TGFB1 JUNB BCR GALNT14 NPC2 SLC38A6 ATP6V1D GUCY1A1 SFRP4 SLC44A4 GRINA FN1 HSD17B12 OLFML2A SERPINB2 MYRF TMEM38B GRN
SOD2 FLNA PNMA1 RAB3B MET ZMAT3 TSC22D3 GNAL PGC NUPR1 RHOC DNASE1L1 CD44 CRYL1 CLIP3 IFITM1 IL13RA2 SMPDL3A UBE2L6 BAG2
